3hr 2,4-dinitrophenol
Rattus norvegicus, Enrichr library TG GATES 2020

Set type: genes differentially expressed in rat or human cells and tissues after a compound
Resource: https://toxico.nibiohn.go.jp/english/

Genes (164):
Inhbe, Vgll4, B3gnt2, Xiap, Sds, Tuba4a, Lpin1, Chd7, Pptc7, LOC102553917, Cgn, Sorbs1, Bcl3, Pacsin2, Irf2bpl, Ppargc1a, Thrsp, Wfdc2, Gpcpd1, Onecut2, Psat1, Foxo3, Bnip3, Cdkl5, B3galt4,
Trib3, Tpst1, Btbd2, Ap1s2, Alas1, Myo18a, Slc38a3, P2ry1, Klf9, Keap1, Stbd1, Pla2g12a, Msh3, Asl, Pxdc1, Ier5, Socs2, Slfn5, Btg2, Simc1, Rassf1, Tsc22d1, Sesn1, RGD1559600, Pdk4,
Plxna2, Pcsk9, Zfp455l1, Tlk1, Jun, Adprh, Avl9, Arhgap24, Eva1a, Mgam, Tcf7l1, Hdhd3, Ppp1r3b, Ripk2, Otub2, Rgs4, Mdfic, Rasgef1b, Klf10, Stard13, Ier3, Crem, Gck, Tom1l2, Ier2,
LOC100912151, Cxcl11, Acer2, Thoc5, Mlh3, Zmat1, Slc49a4, Spag9, Sdr42e1, Ppm1k, Slc10a2, Rdh14, Klf11, Cobl, Zfp354a, Hmgcr, Prmt2ip, Stx17, Jade1, B4galt5, Irs2, Alox15, Slc34a2, Atp1b1, Palm2akap2,
Uros, Ptpn2, Elapor1, Irs3, Kif21a, Ncald, Nr2f2, Dcn, Rab40b, Plekha5, Cyp17a1, Asf1a, Coq10b, Zfp955a, Cish, Ak4, Cgrrf1, Id2, Slc26a1, RT1-Ba, Foxp1, Mysm1, Dgkd, Cars1, Fer1l5,
Bcl2l11, Slc25a15, Slc25a33, Got1, Nnmt, Slco2a1, Rgs3, Eif4ebp3, Maff, Ppard, LOC102550246, Cyp26a1, Sec31a, Cxcl1, Mapkapk2, Fbxo30, Inhba, Mbnl2, Ell2, Wsb1, Osgin2, Itga5, Slc38a2, Nr0b2, Mab21l3,
Ctsl, Awat1, Fbxl17l1, Pnkd, Crebrf, Hdac11, Nav2, Mad1l1, Cd320, Kank2, Adora2a, Rrs1, Klf15, LOC102550606
